CDK4 knockdown 96h HEPG2
Homo sapiens, Enrichr library L1000 Kinase and GPCR Perturbations

Set type: genes differentially expressed after knockdown, knockout, mutation or overexpression of the named gene
Resource: https://clue.io/

Up-regulated or higher (300):
ABHD8, ABL2, ACE, ACR, ACTL7A, ADAM20, ADAMTSL2, ADGRB1, ADRA1A, AGRP, AKAP4, AMACR, ANKMY1, ANKRD36BP2, APOL5, APRT, ARHGAP28, ARL15, ARSD, ASIP, ASMTL-AS1, ATP8B3, ATXN3, B9D2, BACE2,
BEAN1, BEGAIN, BLK, BTG4, C14ORF56, C1orf35, C22orf31, CA5B, CACNA1I, CARD14, CCDC33, CCDC40, CCT8L2, CD2BP2, CDH15, CDH20, CDH9, CDKAL1, CELF1, CEP250, CFAP43, CFAP74, CHRNA4, CHRNE, CLSPN,
CNOT4, CNOT9, CPLANE2, CPSF4, CRYGB, CSN1S1, CSNK1E, CSNK1G1, DCAF15, DCAF17, DDX4, DDX52, DGCR5, DHX34, DKFZP434A062, DLX6, DNAH9, DNAL4, DOCK5, DOT1L, DTNB, E2F2, EED, EEF1AKMT2, ELK1,
ELL, ERC2-IT1, ESS2, ETV2, EVC, EXOG, FAM182B, FBN2, FBXL8, FBXW4P1, FCGR1A, FGF22, FGF8, FMO6P, FNDC11, FSCN2, GAL3ST4, GJA3, GP5, GPATCH2L, GPR173, GPR75, GRIN2B, GRIP1, GRM3,
GRTP1, GSG1, GTF2A1, GTPBP1, GUCY2F, H2BC11, H2BC13, H2BC15, HCFC1, HCG4B, HCG9, HERC3, HEYL, HLCS, HOXD12, HOXD9, HRH4, HS3ST3B1, ICAM3, IFT38, IFT56, IGH, IL33R, INPP4A, INSL6,
ITSN1, JAK3, KCNA10, KCNH4, KDM4D, KIF25-AS1, KIF26B, KIF5C, KIR2DL4, KLF17P1, KLHL35, KPLCE, KRT37, KRTAP2-4, KSR1, LATS1, LCOR, LIMK1, LOC440792, LPAL2, LPAR2, LTF, LY6G6E, LZTR1, LZTS1,
MAGIX, MAML3, MAPK4, MAPK8IP3, MBD2, MC3R, MEAK7, MED14, MGC4859, MLNR, MMP17, MMP27, MPIG6B, MROH9, MRTFA, MSX2, MTMR3, MUSK, MYO10, MYO3A, MYRF, NAG18, NF1, NHERF4, NPC1,
NPHP1, NPY4R, NR2E3, NRIP2, NUDC, OGT, OPRL1, OR10H2, OR2J2, OR2S2, OR7A17, OR7C1, OR7E156P, OSBPL7, OTOF, OVOL2, PAF1, PAPOLB, PARD6B, PCDHA6, PCDHB8, PCDHGA9, PCYT1B, PDCD1, PDE6A,
PDGFB, PDGFRA, PDX1, PIK3R3, PIK3R5, PLA2G2E, PLA2R1, PLEKHA8P1, POLM, POU3F3, PPAN, PPARD, PPP4R4, PRDM11, PRDM16, PRKACG, PRKCG, PRLH, PRPS1L1, PTCH2, PTH, PVT1, PYCARD, RASA1, RAVER2,
RBM34, RBMXL2, RGS12, RIPPLY3, RLBP1, RUBCN, RUFY1, S1PR2, SAA3P, SBF1, SCN8A, SENP5, SENP7, SERGEF, SIGLEC8, SIN3B, SIPA1L3, SLC18A3, SLC25A14, SLC26A1, SMG6, SMG7, SMNDC1, SNTG2, SOCS7,
SOX30, SPAG11A, SPAM1, SPIDR, SSTR4, SSTR5, ST3GAL5, ST8SIA5, SYDE1, TAF1, TBX1, TCF20, TEFM, TEX13A, TFIP11, THRA, TMEM120B, TNR, TNXB, TRPC5, TSSK2, TTC38, TTTY2, ULK1, ULK4,
URB1, VSTM4, WIF1, ZBTB14, ZBTB7A, ZC3H7B, ZHX3, ZKSCAN8, ZNF157, ZNF205-AS1, ZNF3, ZNF324, ZNF324B, ZNF362, ZNF460, ZNF484, ZNF549, ZNF550, ZNF695, ZNF771, ZNF780B, ZNF8, ZPR1P1, ZSCAN2, ZXDB

Down-regulated or lower (300):
ABCA11P ABT1 ACSL6 AGAP2 AGTPBP1 AMELX AMELY ANKRD26 ANP32CP ANXA7 AOC4P ARFGEF2 ARL1 ARMCX4 ART1 ASB4 ASIC4 ATF7IP ATG10 ATP6V0A1 ATP6V1A ATRAID BLOC1S1 BLTP3B BPHL
BRCA1 BTC BTK BTNL2 C22orf46P CACNA2D1 CACNG1 CAMK2G CAND1 CASR CATR1 CD5L CDADC1 CDC23 CDC25A CDK4 CDK5RAP2 CEACAM3 CFAP70 CHAT CHEK2 CHRM2 CLN6 CNGB3 CNPY2
CNR2 COG2 COG4 COPS2 CRHR2 CTDSP2 DCTN2 DHFR DLEU2 DNAJB12 DNTTIP2 DOLPP1 DRC4 DRG2 DSCAM DTX3 DUS4L DYRK2 E2F4 EDC3 ELAVL3 ELOA2 ENTPD1 EPN2 EPRS1
ERLIN1 ESD ETV3 FBXO40 FOLR1 GAPDH GDF15 GFPT1 GJA9 GNAO1 GNS GPR50 GRM1 GSTT4 GTF2A2 GTF2H1 GTF3C2 HACD3 HADHB HEXA HFE HIF3A HIVEP3 HLA-DOA HMGB1
HNF4G HNMT HNRNPA1 ICMT ID2B IDI2-AS1 IER3 IFNA16 IL5RA KAT5 KAT8 KAZALD1 KCNC4 KCNE5 KCNK7 KDM4C KIF20B KIF5A KIR2DL1 KLRG1 LEMD3 LETMD1 LGALS3BP LIF LOC100507619
LPCAT3 LRPPRC MAL MAP3K12 MAPKAPK5-AS1 MARS1 MASP1 MBTPS2 MCM6 MCPH1 MED8 MEP1A MEPE METTL1 MLLT10 MOGAT2 MON2 MSH3 MSH6 MTMR10 MTMR14 MTMR8 MYEF2 MYO15A MYT1L
NACA NAGLU NDUFA2 NEK7 NEUROD4 NFX1 NIPAL3 NIPSNAP1 NPM1 NR2F6 NRDC NRDE2 NUP107 OBSCN OPRK1 OR12D2 OR1A1 OR2H1 ORC3 OS9 OSGIN2 PA2G4 PAGR1 PCBP2 PCDHGB6
PCGF1 PCMT1 PDE6H PFDN6 PGM5 PHLPP2 PIGB PIGO PLCD1 PMF1 POLR2C POP1 PPP1R11 PPP3CB PRKN PSMB5 PSMD4 PTGES3 PTPRS PUM1 RAB2A RAB3A RABL3 RBM39 RHOT1
RIC3 RNF41 RPL13A RPL17 RPL22 RPL24 RPL27 RPL29 RPL30 RPL34 RPL39 RPL39L RPL7A RPL9 RPLP0 RPLP1 RPS10 RPS12 RPS13 RPS14 RPS15A RPS20 RPS23 RPS24 RPS27
RPS27A RPS28 RPS29 RPS3A RPS4X RPS6 RPSA RPUSD2 RRH SCAND2P SCIN SCNN1G SCRN3 SEC23IP SF3A3 SHMT2 SIGMAR1 SIRT3 SKP1 SLC15A2 SLC26A10P SLC37A4 SMAD9 SNAPC3 SPAG7
SPRYD7 SQSTM1 SRP72 SSTR1 SYNGR1 TAFAZZIN TAS2R14 TEF TEX261 THOC2 TIGD6 TIMP1 TLCD3A TMCO1 TMEM143 TMEM208 TMEM80 TNK1 TNKS TOM1L2 TPT1 TRAPPC3 TRAV8-3 TRIM10 TRIM31
TSFM TSPAN2 TSPAN31 TTC21B TTC31 TTLL4 TUB TUBA8 UBA5 UBOX5 ULBP1 USP10 USP24 VN1R1 VPS13A VPS53 YEATS4 YIPF2 ZBTB1 ZFPL1 ZNF322P1 ZNF358 ZNF384 ZNF41 ZSCAN12
